Gene list: CPC006 NCIH596 6H-quinacrine dihydrochloride dihydrate-10.0
Species: Homo sapiens
Database: Enrichr library LINCS L1000 Chem Pert
Set type: genes differentially expressed after treatment with a drug or compound
Resource: https://clue.io/

Up-regulated or higher (149):
IFT81, ATN1, PRPF18, P4HA2, ARHGAP33, FN1, TNFRSF25, DAP, CACNB2, LILRB3, CD24, ZKSCAN4, DHRS12, HIC2, KAT7, CYP2A7, GYPA, KHDRBS3, TERF2IP, ARHGAP35, KIF5C, KRT10, SPICE1, ITGA2B, ZNHIT3,
VAMP2, NALF2, FRS2, CPOX, PPP2R5D, ARHGDIA, BIN3, CLEC7A, CCHCR1, KAZN, LDLRAP1, CLIC4, IER3, POU3F2, BET1, OXA1L, APPBP2, PLEC, ELP4, GJB3, DMPK, C2orf72, NRCAM, EIF5A, CACNA1D,
THAP12, BAX, NRP1, EPHX2, GPER1, JPT2, PNLIPRP2, KCNMA1, FUT9, DLGAP2, ZNHIT6, ESR1, CKB, TBC1D1, CD8B, DYNC1LI1, RARB, PTPRO, CD44, ITGB5, CDC14A, FOXM1, XK, PRKCI, LRBA,
NPBWR2, ITGB3, HUNK, ATP2B1, FXYD5, C6orf62, OGFRL1, CTC1, NR3C1, NFKBIA, ETAA1, AMPD1, AZGP1, ATG13, STX16, SIGLEC8, TIMM8A, ZNF787, CAPN9, ERBIN, COCH, TCP10L3, RAB3GAP2, HNRNPA3, PRY,
AMPD2, KDM4A, CCNA2, TAOK1, HDAC6, ECH1, CPA2, AOX1, EN1, TMEM97, COX7C, CCR3, IGFBP1, LMX1B, UBE2C, IFNA14, CLCN4, BTBD7, GAR1, AMDHD2, FUBP1, BTD, ATXN1, NOTCH1, GYG2,
C2orf68, TUBB6, ATP2A3, PLCB3, MAU2, MFNG, IL12A, CLCN7, CLTB, LIMCH1, TAF1A, AKAP8, NR2F6, CAST, ST3GAL6, ACSF2, GPRASP3, PMPCA, HHLA1, H2AC11, RAD50, HBB, HTR3A, CA4

Down-regulated or lower (73):
- NMT1 (N-myristoyltransferase 1)
- IL6 (interleukin 6)
- ADRB3 (adrenoceptor beta 3)
- COL9A2 (collagen type IX alpha 2 chain)
- MKNK1 (MAPK interacting serine/threonine kinase 1)
- CTSD (cathepsin D)
- EGFR (epidermal growth factor receptor)
- PPP1R17 (protein phosphatase 1 regulatory subunit 17)
- CHST10 (carbohydrate sulfotransferase 10)
- LHX1 (LIM homeobox 1)
- ARID5B (AT-rich interaction domain 5B)
- SH3BP5 (SH3 domain binding protein 5)
- NTRK2 (neurotrophic receptor tyrosine kinase 2)
- AP1M2 (adaptor related protein complex 1 subunit mu 2)
- CENPC (centromere protein C)
- CASKIN2 (CASK interacting protein 2)
- BLK (BLK proto-oncogene, Src family tyrosine kinase)
- GABRA4 (gamma-aminobutyric acid type A receptor subunit alpha4)
- HEBP1 (heme binding protein 1)
- CORO1A (coronin 1A)
- ZNF586 (zinc finger protein 586)
- APBB2 (amyloid beta precursor protein binding family B member 2)
- RAB27A (RAB27A, member RAS oncogene family)
- SNHG20 (small nucleolar RNA host gene 20)
- CDC40 (cell division cycle 40)
- ATG9A (autophagy related 9A)
- USP14 (ubiquitin specific peptidase 14)
- KIF14 (kinesin family member 14)
- HLTF (helicase like transcription factor)
- GFPT1 (glutamine--fructose-6-phosphate transaminase 1)
- UBE3C (ubiquitin protein ligase E3C)
- EYA2 (EYA transcriptional coactivator and phosphatase 2)
- RPIA (ribose 5-phosphate isomerase A)
- BMP15 (bone morphogenetic protein 15)
- APOOL (apolipoprotein O like)
- SQOR (sulfide quinone oxidoreductase)
- RFX5 (regulatory factor X5)
- HFE (homeostatic iron regulator)
- CLN3 (CLN3 lysosomal/endosomal transmembrane protein, battenin)
- CREG1 (cellular repressor of E1A stimulated genes 1)
- BTC (betacellulin)
- FPGS (folylpolyglutamate synthase)
- CACNA1I (calcium voltage-gated channel subunit alpha1 I)
- ADH5 (alcohol dehydrogenase 5 (class III), chi polypeptide)
- SFN (stratifin)
- DHTKD1 (dehydrogenase E1 and transketolase domain containing 1)
- EML3 (EMAP like 3)
- SESN1 (sestrin 1)
- SMNDC1 (survival motor neuron domain containing 1)
- SCARB1 (scavenger receptor class B member 1)
- HLF (HLF transcription factor, PAR bZIP family member)
- CD86 (CD86 molecule)
- ACOX1 (acyl-CoA oxidase 1)
- HSPH1 (heat shock protein family H (Hsp110) member 1)
- STAT5B (signal transducer and activator of transcription 5B)
- DYNLT1 (dynein light chain Tctex-type 1)
- FBXO11 (F-box protein 11)
- IDH2 (isocitrate dehydrogenase (NADP(+)) 2)
- ACAA1 (acetyl-CoA acyltransferase 1)
- CSTF2T (cleavage stimulation factor subunit 2 tau variant)
- ESS2 (ess-2 spliceosome associated protein)
- MELK (maternal embryonic leucine zipper kinase)
- BBS4 (Bardet-Biedl syndrome 4)
- B4GALT7 (beta-1,4-galactosyltransferase 7)
- IGHM (immunoglobulin heavy constant mu)
- MYO10 (myosin X)
- LPGAT1 (lysophosphatidylglycerol acyltransferase 1)
- CFLAR (CASP8 and FADD like apoptosis regulator)
- NPAS2 (neuronal PAS domain protein 2)
- HAND2 (heart and neural crest derivatives expressed 2)
- ASF1A (anti-silencing function 1A histone chaperone)
- PPAT (phosphoribosyl pyrophosphate amidotransferase)
- CD81 (CD81 molecule)
